# Ligands Encoding Genes Enriched In Endothelial Cells PMID25186741

Organism: Mus musculus
Source: Enrichr library HDSigDB Mouse 2021
Set type: gene signatures collected for Huntington's disease research
Resource: https://www.hdinhd.org/

Genes (18):
Angptl4, Apln, Col4a1, Egfl7, Emcn, Fn1, Htra3, Igfbp7, Kdr, Lama4, Pglyrp1, Pltp, Selenop, Smpdl3a, Sparc, Spock2, Srgn, Wfdc1

Study: PMID:25186741
